Organism: Homo sapiens
Source: BioGRID ORCS
Library: RxG library (CRISPRn, knockout, Cas9)
Format: Pool, negative selection
Genes scored: 996
Analysis: MaGeCK
Hit criterion: Score.3 (FDR) < 0.1
Study: Thummuri D (2022), PMID 34667112

Hits (12):
- ELANE (elastase, neutrophil expressed): MaGeCK Score 5.91e-06
- CDKN2B (cyclin dependent kinase inhibitor 2B): MaGeCK Score 2.16e-05
- STK11 (serine/threonine kinase 11): MaGeCK Score 3.4e-05
- NKX3-1 (NK3 homeobox 1): MaGeCK Score 4.76e-05
- BCL2L1 (BCL2 like 1): MaGeCK Score 5.99e-05
- TIMM8B (translocase of inner mitochondrial membrane 8 homolog B): MaGeCK Score 0.000126
- RRM2 (ribonucleotide reductase regulatory subunit M2): MaGeCK Score 0.000163
- CDKN2A (cyclin dependent kinase inhibitor 2A): MaGeCK Score 0.000222
- BBC3 (BCL2 binding component 3): MaGeCK Score 0.000249
- HRH3 (histamine receptor H3): MaGeCK Score 0.000263
- ANO1 (anoctamin 1): MaGeCK Score 0.000288
- MCL1 (MCL1 apoptosis regulator, BCL2 family member): MaGeCK Score 0.000334

Screen: Increased sensitivity to drug in AsPC-1, Niraparib 10 μmol/L
KO of the hit gene results in increased sensitivity to niraparib
Cells: AsPC-1 (Pancreatic Adenocarcinoma Cell Line)
Setup: Drug Exposure, 16 Days, Niraparib 10 μmol/L
Phenotype: response to chemicals
